Set: C-1
Species: Homo sapiens
Database: Enrichr library LINCS L1000 Chem Pert Consensus Sigs
Set type: genes differentially expressed after treatment with a drug or compound
Resource: https://maayanlab.cloud/sigcom-lincs/#/Download

Up-regulated or higher (245):
A2M ACAN ADAM28 ADAMDEC1 AGT AKR1C3 ALAS2 ANKRD49 APOD ARPP19 ASRGL1 ATP6V0E2 ATXN1 AZGP1 BACH2 BAX C1QTNF3 C1R C1S C3 CA2 CAMK2N1 CAPG CAPN1 CASP8
CCDC86 CCL4 CCL5 CCNB1 CCNB1IP1 CCNE1 CCR7 CD14 CD2 CD247 CD3E CD52 CD74 CD84 CD8A CDC25B CDH3 CDK14 CFB CFI CHST2 CKB CLDN4 CMTR1 COG2
COG5 COL4A5 CPSF1 CRYL1 CTSH CYP1B1 DCP2 DCUN1D4 DDB1 DLD DLST DNAJC7 DPP4 DPT DSP DUSP2 ECI2 ELP1 EMX2 ENO2 ESR1 EZH2 FAXDC2 FBLN1 FEN1
FUT9 FXYD6 GCLC GFAP GNLY GREM1 GRIA2 GTF2H4 GZMA GZMB HGD HIRA HIVEP1 HLA-DMA HLA-DOB HLA-DPB1 HLA-DQA1 HNMT HNRNPA0 HOXA10 HOXB2 HOXB5 HOXB6 HTRA1 ID4
IDO1 IKZF1 IL17RB IL2RB IL7R INPPL1 IRF8 ISLR ITK KCNN4 KLRB1 KLRD1 KLRK1 LCK LGALS1 LGALS3 LGR5 LIF LMNB1 LMNB2 LMOD1 LPP LRRN3 LTBP3 LTF
MAN1C1 MAP3K4 MCM6 MCOLN1 MDK MED24 MGLL MLXIP MMP12 MMP14 MMP7 MPPED2 MTMR11 MTPAP NCAM1 NDRG2 NEO1 NMU NOP16 NPIPB3 NPM3 NQO2 NR2F1 NR3C1 NRCAM
NUP85 NUSAP1 NVL OFD1 ORC5 OSR2 PALLD PCP4 PDAP1 PDZK1IP1 PI4KA PIK3R1 PIM1 PITPNC1 PLA2G7 PLAAT4 PLCB1 PLCB3 PLEKHJ1 PLTP PMP22 POLR3B PPOX PPP1R13B PRAME
PRC1 PRF1 PRKDC PRP4K PRPF19 PSMD3 PTCH1 PUF60 RAD23A RANBP1 RBM38 RBM4 REG1A REG3A RESF1 REXO2 RGS10 RMDN3 RNF43 RRP15 RRP8 RTN1 SCRG1 SCRN1 SEC14L2
SELENOP SEMA3C SEMA4C SERPINF1 SIDT1 SLC1A3 SLC4A1 SLC5A6 SMAD1 SMARCD2 SMTN SNCAIP SOD2 SOX4 SPARCL1 SPOCK2 SPON1 SPP1 SPRED2 STAP1 STAT4 STK17A TARP TFPI2 TGFBI
TGFBR3 TGM2 THAP12 TIMM9 TMEM106C TMEM158 TMEM176A TMEM176B TMPRSS2 TNC TPD52L1 TRPS1 TTC38 UBE2S UNC119B VPS45 WLS WT1 XCL1 ZNF266

Down-regulated or lower (247):
CAVIN3, LGALS3BP, ELANE, VIM, CYP51A1, SFRP1, E2F2, SUSD4, FN1, ZNF721, XPNPEP1, IRS2, MSN, AGTPBP1, SH3BGRL3, TM4SF1, CITED2, CLIC4, SARAF, RAP1GAP2, MAGED2, EGLN1, EHD3, SYNJ2, LDLRAD4,
CAB39, RRAGD, PCNA, PELI1, GGH, HNRNPK, SIK1, MT1HL1, ASAH1, MT1E, WIF1, OXSR1, PCOLCE2, FABP5, KCNJ15, MKNK2, SMAD2, GGCT, PPARGC1A, MT2A, MYH10, PRSS3, MAB21L1, HAL, MT1H,
IFI44L, SQSTM1, NPTX2, ACAT2, RGS5, EZR, OSBPL1A, NSG1, DPYSL2, MGAM, OAS1, CTSE, PDLIM2, PGK1, CYB5R4, SORBS3, SLC2A3, TSPAN8, NR1D2, IFIT3, PNMA2, TFAP2C, EIF4G2, SCGB1D2, ITGA4,
STEAP1, RBM47, KHDRBS3, GNAI1, EIF1AY, LY6D, CRIP1, EIF5, COQ8A, UCHL1, FADS1, CD55, NRIP3, MTCL1, STC2, EFHD1, SFTPB, DHRS2, ICAM2, CTSV, LILRA2, KRT13, KCNJ16, IL1R2, PIGP,
WIPI1, PROM1, HSPB8, WASF3, CDH2, PIR, PELI2, COCH, DAPK1, KIF1A, RYR1, CEACAM6, BCAS1, ATP2B1, MSLN, PLK2, ITPRID2, ERG, GNAQ, INSIG1, RBM3, SLCO4C1, S100A2, YTHDF1, NPY1R,
NMRK1, OXA1L, LDOC1, KLF4, SCGB2A2, RAB1A, HNRNPH1, MRPL18, IDI1, NR2F6, DZIP1, FHL1, SLC35E3, CALCRL, FDFT1, HNRNPA2B1, ECM1, KLF2, LMCD1, APOLD1, NKX2-1, MAGEA6, TKTL1, MFSD1, RPN2,
TLR4, JMJD6, CD93, MSMO1, KDM3A, SLC2A10, FDPS, MAGEA1, RAPGEF5, ADIPOR2, SAP30, CYCS, SLC38A2, GPRC5A, F2RL1, CBX3, CACNA2D2, CBR3, HGF, SMAP1, PLCB4, MAGEA12, DUSP3, PRPS2, RNF13,
SYNC, TYRP1, SPRR3, MTUS1, CYP4B1, ADI1, PUDP, CLEC1B, FRZB, RHOB, IFIT1, TNFAIP6, RGS1, DLC1, KCNS3, HSPA2, IL6ST, CRISP3, ARG2, TFPI, SCD, TSPAN13, DSG1, RPS4Y1, USO1,
LSM5, KBTBD2, FLI1, DNAJB4, SQLE, DHCR24, NPR3, STK10, PLAAT1, CRK, CSF3R, SGK1, DUSP5, VPREB1, ADIRF, ADGRG2, ZFAND5, MAP1B, DKK3, BGN, CPE, F2R, DNAJA3, HMGCS1, AHR,
CPB1, FGG, CRCT1, HPSE, PTPN13, CRHBP, INSR, PCLO, ARHGAP29, BACE2, PTX3, DKK1, UPP1, SLPI, ADD3, SFTPD, BEX1, LMO2, HK2, DMAC2L, PCSK6, RETREG1
